# AA-22-SF72_0.01uM

Organism: Homo sapiens
Source: Harmonizome dataset NIBR DRUG-seq U2OS MoA Box Gene Expression Profiles
Set type: drug perturbation
Association: gene-drug perturbation associations by differential expression of gene following drug perturbation
Measurement: gene expression by RNA-seq

Dose=0.01uM, Jnj-38877605, c-Met) Inhibitors;Inhibitors of Signal Transduction Pathways;HGFR (MET targeting MET (Novartis, 46911863)

Increased expression (4):
- TIMM8B (translocase of inner mitochondrial membrane 8 homolog B)
- RPS11 (ribosomal protein S11)
- APRT (adenine phosphoribosyltransferase)
- LAMTOR5 (late endosomal/lysosomal adaptor, MAPK and MTOR activator 5)

Decreased expression (2):
RBM19, RPP30

Link: https://pubchem.ncbi.nlm.nih.gov/compound/46911863
